Organism: Homo sapiens
Source: Enrichr library Old CMAP
Set type: genes differentially expressed after treatment with a drug or compound
Resource: http://www.broadinstitute.org/cmap/

Up-regulated or higher (100):
- ACTA1 (actin alpha 1, skeletal muscle)
- ADRA1B (adrenoceptor alpha 1B)
- ALDH1L1 (aldehyde dehydrogenase 1 family member L1)
- ALDOAP2 (ALDOA pseudogene 2)
- ANAPC13 (anaphase promoting complex subunit 13)
- ARHGAP1 (Rho GTPase activating protein 1)
- ASPH (aspartate beta-hydroxylase)
- ATP6V0E1 (ATPase H+ transporting V0 subunit e1)
- B3GAT1 (beta-1,3-glucuronyltransferase 1)
- BBS7 (Bardet-Biedl syndrome 7)
- BCL2L2 (BCL2 like 2)
- BTC (betacellulin)
- CABP2 (calcium binding protein 2)
- CACNB1 (calcium voltage-gated channel auxiliary subunit beta 1)
- CASP1 (caspase 1)
- CCNP (cyclin P)
- CDKN2D (cyclin dependent kinase inhibitor 2D)
- CEACAM5 (CEA cell adhesion molecule 5)
- CEP41 (centrosomal protein 41)
- CFAP69 (cilia and flagella associated protein 69)
- CFLAR (CASP8 and FADD like apoptosis regulator)
- CHKB (choline kinase beta)
- CHRNB2 (cholinergic receptor nicotinic beta 2 subunit)
- CLDN11 (claudin 11)
- CLEC3B (C-type lectin domain family 3 member B)
- CLEC4E (C-type lectin domain family 4 member E)
- CLGN (calmegin)
- COL11A2 (collagen type XI alpha 2 chain)
- CRTC1 (CREB regulated transcription coactivator 1)
- CTBP2 (C-terminal binding protein 2)
- CXCL6 (C-X-C motif chemokine ligand 6)
- DDIT3 (DNA damage inducible transcript 3)
- DIO2 (iodothyronine deiodinase 2)
- DLX2 (distal-less homeobox 2)
- DOK1 (docking protein 1)
- DSCAM (DS cell adhesion molecule)
- ELP1 (elongator acetyltransferase complex subunit 1)
- F2RL2 (coagulation factor II thrombin receptor like 2)
- FAM174B (family with sequence similarity 174 member B)
- FRMPD1 (FERM and PDZ domain containing 1)
- GEMIN8 (gem nuclear organelle associated protein 8)
- GLRA1 (glycine receptor alpha 1)
- GLYR1 (glyoxylate reductase 1 homolog)
- GNG7 (G protein subunit gamma 7)
- IL6R (interleukin 6 receptor)
- IRS2 (insulin receptor substrate 2)
- ITGAM (integrin subunit alpha M)
- KCNJ5 (potassium inwardly rectifying channel subfamily J member 5)
- KCTD20 (potassium channel tetramerization domain containing 20)
- KLF3 (KLF transcription factor 3)
- KRT16 (keratin 16)
- LINC02249 (long independently transcribed non-coding RNA 2249)
- LLPH (LLP homolog, long-term synaptic facilitation factor)
- LOC100272228
- LRP12 (LDL receptor related protein 12)
- MAGOH2P (mago homolog 2, pseudogene)
- MARS1 (methionyl-tRNA synthetase 1)
- MBD1 (methyl-CpG binding domain protein 1)
- MBD2 (methyl-CpG binding domain protein 2)
- MCF2L (MCF.2 cell line derived transforming sequence like)
- MDFI (MyoD family inhibitor)
- MTCP1 (mature T cell proliferation 1)
- MTSS2 (MTSS I-BAR domain containing 2)
- NDUFAF5 (NADH:ubiquinone oxidoreductase complex assembly factor 5)
- NPHP1 (nephrocystin 1)
- NUMA1 (nuclear mitotic apparatus protein 1)
- PARD6B (par-6 family cell polarity regulator beta)
- PEX16 (peroxisomal biogenesis factor 16)
- PI4K2A (phosphatidylinositol 4-kinase type 2 alpha)
- PLCB1 (phospholipase C beta 1)
- PMAIP1 (phorbol-12-myristate-13-acetate-induced protein 1)
- PTPN11 (protein tyrosine phosphatase non-receptor type 11)
- PVR (PVR cell adhesion molecule)
- PWAR5 (Prader Willi/Angelman region RNA 5)
- QTGAL (queuosine-tRNA galactosyltransferase)
- RGS6 (regulator of G protein signaling 6)
- RIMS3 (regulating synaptic membrane exocytosis 3)
- S100A2 (S100 calcium binding protein A2)
- SCN11A (sodium voltage-gated channel alpha subunit 11)
- SEMA4G (semaphorin 4G)
- SFRP4 (secreted frizzled related protein 4)
- SKP2 (S-phase kinase associated protein 2)
- SLC24A1 (solute carrier family 24 member 1)
- SLC6A8 (solute carrier family 6 member 8)
- SLC9A7 (solute carrier family 9 member A7)
- SNED1 (sushi, nidogen and EGF like domains 1)
- SPTB (spectrin beta, erythrocytic)
- SSPN (sarcospan)
- STK24 (serine/threonine kinase 24)
- TAP2 (transporter 2, ATP binding cassette subfamily B member)
- TCP11L1 (t-complex 11 like 1)
- TGM4 (transglutaminase 4)
- TMPRSS2 (transmembrane serine protease 2)
- TRBC1 (T cell receptor beta constant 1)
- TSC22D2 (TSC22 domain family member 2)
- WDR1 (WD repeat domain 1)
- WDR62 (WD repeat domain 62)
- ZNF137P (zinc finger protein 137, pseudogene)
- ZNF277 (zinc finger protein 277)
- ZNF76 (zinc finger protein 76)

Down-regulated or lower (100):
ACVR2B, ADGRG2, ARHGEF26, ASB6, ASTE1, ATG16L1, BCAS1, BMP4, BPGM, C14orf93, C22orf46P, CBR4, CCDC69, CDK20, CGA, CGREF1, CLASP1, CORT, CTSF, DCAF17, DNAL4, ELAVL3, FCHO1, GATA4, GID4,
GLB1L2, GPRASP1, GRB7, H2AC15, H2AC16, H2AJ, HDAC11, HOXC8, IFI6, IGFBP6, KDM5C, LIN7B, LINC00339, LOC100288939, LOC80054, LRFN3, MAGI1, MAP3K1, MATK, MBTD1, MC1R, MCC, MINDY3, MTERF4, NAGPA,
NIPSNAP2, NOL6, OLFML2A, OSGIN1, OVGP1, PC, PCSK7, PGP, PLCXD1, PLEKHG6, PRELID3A, PROS1, PRPH, PTDSS2, RETREG1, RFNG, RGL2, RGS19, SECTM1, SEMA4D, SLC25A21, SLC25A23, SNHG20, SPAG4, SPRR2B,
STMN3, SUPT3H, TBL3, TCHH, TCTN2, TMEM209, TNFSF9, TOP6BL, TRAPPC14, TRMT2A, TRPM4, UGGT2, USP27X, USP5, VN1R1, ZDHHC14, ZNF134, ZNF205, ZNF286A, ZNF428, ZNF442, ZNF468, ZNF668, ZNF701, ZNF747

Gene list: chlorphenamine-6773
